GSE211983 0 V 3 NICOTINE MOUSE
Mus musculus, Enrichr library RummaGEO DrugPerturbations 2025

Study: GSE211983
Set type: genes differentially expressed after treatment with a drug or compound
Resource: https://rummageo.com/

Up-regulated or higher (1004):
Abca1, Abcc3, Abcc4, Abcg2, Abhd3, Abhd4, Acacb, Acadm, Acadvl, Ache, Acox1, Acss1, Adam15, Adam17, Adam2, Adcy7, Adcyap1r1, Adgre1, Adgrl4, Adipor1, Adora3, Afap1, Aff1, Agbl2, Agmat,
Agpat4, Aif1, Aifm2, Akna, Aldh1l2, Aldh7a1, Aldoc, Als2cl, Amdhd2, Ampd3, Amph, Angpt1, Ankrd13a, Anks1, Anp32a, Anxa3, Anxa4, Anxa5, Ap4e1, Apbb1ip, Apcdd1, Apobec1, Apobr, Apoc1, Apoc2,
Apoe, Apof, Aprt, Arap1, Arap3, Arhgap18, Arhgap19, Arhgap30, Arhgap4, Arhgap45, Arhgap9, Arhgdib, Arhgef1, Arhgef15, Arhgef26, Arid4b, Arid5a, Arl11, Arl5c, Arpc1b, Arpc5, Arrdc2, Dok1, Asah1, Asap3,
Asb10, Ascl2, Aspa, Aspg, Asrgl1, Atf3, Atoh8, Atp11a, Atp11b, Atp13a4, Atp1a4, Atp1b2, Atp1b3, Atp2c2, Atp6v0d2, Atp6v0e, Aurkb, Axl, B2m, B3gnt7, B3gnt8, B4galt1, B4galt4, B9d2, Baz1a,
Bbs7, Bcl2l11, Bco2, Bdnf, Bfsp1, Birc2, Blnk, Bmf, Bmp2k, Bnip1, Bnip2, Btk, C1qa, C1qb, C1qc, C3ar1, Calml3, Capg, Capn3, Capns1, Card11, Card9, Casp6, Castor1, Ccdc141,
Ccdc6, Ccdc80, Ccdc88b, Ccnb3, Ccrl2, Cd14, Cd151, Cd180, Cd22, Cd244a, Cd274, Cd300a, Cd300lb, Cd300lf, Cd33, Cd37, Cd38, Cd3g, Cd44, Cd48, Cd52, Cd53, Cd63, Cd68, Cd81,
Cd82, Cd83, Cd84, Cd86, Cd9, Cdkn1a, Cebpa, Cebpd, Cenpa, Cerk, Cfap100, Cfap298, Chek2, Chga, Chgb, Chpt1, Ciita, Cipc, Clcf1, Cldn10, Clec12b, Clec4d, Clec5a, Clec7a, Clic1,
Cln5, Clu, Cma1, Cmbl, Cmtm3, Cnn3, Col11a2, Col16a1, Col27a1, Col4a1, Col4a4, Col5a2, Col5a3, Col6a1, Col9a3, Comt, Cotl1, Cpe, Cpq, Cpt1a, Crb2, Creb3l2, Creg1, Csf1, Csf2rb,
Csf3r, Csk, Cst7, Ctnnal1, Ctsa, Ctsb, Ctsc, Ctsd, Ctsh, Ctsl, Ctss, Ctsz, Cttnbp2nl, Cwf19l2, Cx3cr1, Cxadr, Cxcl16, Cyb5r1, Cyb5rl, Cyba, Cybb, Cybrd1, CYP21A2, Cyp4v3, Cyth4,
Daam1, Daam2, Dalrd3, Dbi, Dcaf4, Dclre1c, Ddah1, Ddhd1, Ddx31, Dennd1c, Dera, Derl1, Dgkk, Dhrs3, Dhx40, Disp3, Dkk4, Dlx1, Dmkn, Dna2, Dnaaf3, Dnase1l1, Dnase2a, Dnm2, Doc2a,
Dock2, Dock6, Dpm3, Dpy19l4, Drc5, Drd4, Dtl, Dtna, Dtx4, Dusp16, Dync1i2, Ebi3, Ech1, Eci2, Ednrb, Efcab6, Efhc1, Efhd2, Ehd3, Eif2ak3, Elf4, Elfn1, Elmod3, Elovl5, Emilin2,
Eml3, Entpd1, Entpd2, Erlin2, Esr1, Etv3, Etv3l, Evpl, Exd1, Exosc5, Eya4, F2rl2, Fads2, Fam114a1, Fam89b, Fblim1, Fbxo30, Fbxo4, Fcer1g, Fcgrt, Fcho2, Fcrl2, Fermt3, Fes, Fgd2,
Fgd4, Fgf1, Fgf2, Fgfrl1, Fgr, Fli1, Flnc, Flvcr1, Fmnl3, Fmo4, Fnbp1l, Foxn3, Foxo6, Frem1, Frrs1, FTL, Fuca1, Fuca2, Fuz, Fxyd1, Fyb1, Gabarap, Gabpb2, Gal3st4, Galc,
Galnt10, Galnt15, Galnt7, Gbgt1, Gcnt1, Gdpd5, Gfap, Gfra1, Ggta1, Gins1, Gja1, Gjb6, Gldn, Glipr2, Glmp, Glt8d1, Gltp, Glud1, Gm2a, Gmip, Gmnn, Gna13, Gna15, Gng5, Gngt2,
Gns, Golga4, Golm1, Gpam, Gpld1, Gpnmb, Gpr137b, Gpr137c, Gpr139, Gpr161, Gpr183, Gpr34, Gpr37l1, Gpr65, Gpr83, Gpx3, Grem2, Grik1, Grin2d, Grn, Gsap, Gstz1, Guca2b, Gucy2c, Gusb,
H2aj, H3c13, Hacd2, Hacl1, Hadhb, Havcr2, Hcar2, Hck, Hcls1, Hcst, Hdac1, Hebp1, Herc6, Hexa, Hexb, Hfe, Hhatl, Hk2, Hk3, Hltf, Hmox1, Hpgds, Hps5, Hpse, Hs1bp3,
Hspb6, Hspb7, Hspb8, Htra4, Hvcn1, Hycc2, Icam1, Icosl, Idh1, Idua, Ifi30, Ifnar2, Igf1, Igfbp5, Igfbp7, Iglon5, Igsf1, Igsf10, Igsf11, Igsf6, Igsf9, Ikzf1, Il10ra, Il10rb, Il13ra1,
Il16, Il17rb, Il18, Il1a, Il1rl2, Il1rn, Il21r, Il2rg, Il33, Il4ra, Il6ra, Inhba, Inpp5d, Invs, Ip6k3, Iqcg, Iqgap3, Irag2, Irak3, Irak4, Irf5, Irf8, Irf9, Islr2, Itga1,
Itga5, Itga9, Itgal, Itgax, Itgb2, Itgb5, Itgb7, Itih3, Itpk1, Itprid2, Itpripl2, Jade3, Jam2, Jchain, Jmjd1c, Josd2, Jsrp1, Jun, Kcna6, Kcne5, Elk3, Elk1, Kcnip3, Kcnj10, Kcp, Kdsr,
KIAA0930, Klhdc1, Klhl2, Klhl6, Lacc1, Lactb2, Lag3, Lamb1, Lamc2, Lamp1, Lamp2, Lap3, Laptm5, Lats2, Lbh, Lcn2, Lcp2, Lgals1, Lgals3, Lgi3, Lgi4, Lgmn, Lhfpl2, Lipa, Lipe,
Lipg, Liph, Lix1, Lmo2, Lox, Lpcat1, Lpcat2, Lpl, Lrguk, Lrig1, Lrmda, Lrrc39, Ltbr, Luc7l2, Lxn, Ly6k, Ly86, Ly9, Lyl1, Lyn, Mafb, Magt1, Mamdc2, Maml2, Man2b1,
Mapkapk2, Mapkapk3, Mcm3, Mcoln3, Mcur1, Mdfic, Mdk, Megf6, Hgf, Mfng, Mfsd1, Mier1, Milr1, Mindy4, Mip, Misp, Misp3, Mknk1, Mlc1, Mlph, Mmp12, Mob3a, Mob3c, Mospd2, Mpnd,
Mr1, Mrps34, Msi2, Msn, Mtdh, Mtmr10, Mtmr11, Mtnr1b, Mtus1, Mvd, Mvp, Mybbp1a, Mylip, Myo10, Myo1e, Myo1f, Myo1g, Myrfl, N4bp2, Naga, Naglu, Naprt, Nbeal2, Ncf1, Ncf2,
Ncf4, Nckap1l, Necab1, Necab2, Necap2, Nek6, Neurog1, Nfam1, Nfe2l2, Nfkb1, Nfkb2, Nfkbia, Nfxl1, Ngfr, Nherf1, Ninj1, Nkain1, Nkx1-2, Nlrc3, Nmnat3, Myc, Nol6, Npas1, Npc2, Npepl1,
Npl, Nptx2, Nr2f2, Tec, Nt5c1b, Ntsr2, Nuak2, Nudt5, Oat, Odad1, Olfml3, Or10s1, Or51a7, Osbpl11, Osm, Osmr, Ostf1, P2rx4, P2rx7, P2ry13, P2ry6, P4hb, Pabpc4, Pacc1, Pacsin3,
Padi2, Pald1, Pag1, Paqr6, Parp12, Parp3, Parvg, Pbk, Pbxip1, Pcdh15, Pcolce2, Pdcd1, Pdlim1, Pdlim4, Pdpn, Pdyn, Peli2, Pgam2, Pgd, Pgghg, Phb2, Phkg1, Phldb1, Phldb3, Phyhd1,
Pik3cg, Pik3ip1, Pik3r1, Pik3r6, Pip5kl1, Plat, Plau, Plcd4, Plce1, Plcg2, Pld2, Pld4, Plek, Plekha2, Plekhd1, Plekhf2, Plgrkt, Plin2, Plod2, Plscr2, Plxdc2, Pnpla7, Pnpo, Pnrc2, Poglut2,
Ppfibp2, Ppm1h, Prdx5, Prkch, Prkd3, Proca1, Prodh, Pros1, Prpf38b, Prss22, Prss55, Psat1, Psd2, Psmb8, Ptafr, Ptbp1, Ptger4, Ptges, Ptgs1, Pth1r, Ptpn6, Ptprc, Ptpre, Pts, Pttg1ip,
Ptx3, Pxdc1, Pxdn, Pmp22, Pxn, Pyroxd2, Rab26, Rab32, Rab36, Rab3il1, Rab7b, Rac2, Ralgds, Rapgef3, Rasa3, Rasa4, Rasal3, Rasgrp3, Rasl10a, Rbl1, Rbm38, Rbm47, Rcbtb2, Rcsd1, Reep3,
Renbp, Rfc2, Rftn1, Rfx2, Rgs10, Rgs12, Rgs13, Rgs2, Rhoc, Rhog, Rhoh, Rhoj, Rhoq, Rhou, Rhpn2, Rida, Rimbp2, Rimkla, Rimklb, Rin2, Rassf4, Rin3, Rinl, Riok2, Ripk1, Rnase4,
Rnaseh2c, Zfp36, Rnf181, Rnf228, Rnh1, Robo4, Rock1, Rpl10l, Rrbp1, Rrp1b, Runx1, Ryk, S100a1, S100a13, S100a4, S100a6, S100b, Sack1c, Samd12, Sash3, Sbno2, Scamp2, Scg3, Scpep1, Scrg1,
Sctr, Sdc4, Sec24d, Sec61a1, Sec61a2, Selenop, Sema4a, Septin2, SERHL2, Serpine1, Serpine2, Sfrp4, Sfrp5, Sfxn5, Sgms1, Sgpl1, Spp1, Sh2d3c, Sh2d4b, Sh2d6, Sh3bgrl3, Sh3bp2, Siral2, Sirt2, Skap2,
Slamf8, Slamf9, Slc10a7, Slc11a1, Slc12a3, Slc14a1, Slc15a3, Slc16a10, Slc16a3, Slc1a4, Slc20a1, Slc25a18, Slc26a1, Slc29a1, Slc29a3, Slc29a4, Slc2a9, Slc30a7, Slc35f3, Slc37a2, Slc38a9, Slc39a6, Slc3a2, Slc40a1, Slc43a3,
Slc44a2, Slc5a3, Slc5a5, Slc6a19, Slc6a8, Slc7a10, Slc7a4, Slc7a7, Smarcd2, Smc5, Smim38, Smoc2, Snap23, Snapin, Sned1, Snx18, Snx20, Snx5, Snx6, Soat1, Sod3, Sorbs3, Xdh, Sowahc, Sox11,
Sparc, Spata13, Spata22, Spg21, Spi1, Sppl2a, Spsb1, Srgn, Srxn1, Ss18, Ssbp3, St14, St3gal6, St6gal1, St8sia6, Stard9, Stat3, Rp2, Stmn4, Stom, Strip2, Stx2, Stxbp2, Suclg2, Sulf1,
Sumf2, Syk, Syngr2, Sypl2, Syt8, Tac2, Tagln2, Tapbp, Tbc1d10c, Tbc1d8, Tbxas1, Tcf15, Tcf23, Tcirg1, Tcn2, Tdg, Tead1, Tead3, Tent5c, Tfeb, Tgfb1, Tgfb3, Tgfbr1, Tgfbr2, Tgif1,
Tgm1, Thbs4, Themis2, Ticam2, Tifab, Timp2, Timp3, Tll2, Tln1, Tlr1, Tlr2, Tlr6, Tlr7, Tm4sf19, Tmem106a, Tmem123, Tmem144, Tmem154, Tmem170, Tmem176a, Tmem176b, Tmem179b, Tmem219, Tmem273, Tmem47,
Tmem50b, Tmem86a, Tmem87b, Tmtc4, Tnfaip2, Tnfaip6, Tnfaip8l2, Tnfrsf1a, Tnfrsf1b, Tnfsf8, Tnpo1, Tns3, Tomm20l, Lcp1, TP53BP2, Tpcn1, Tpk1, Tpm1, Tpp1, Traf5, Tram1, Trem2, Treml2, Trh, Trim38,
Trim68, Trip6, Trnp1, Trp53, Trp53inp1, Trpt1, Trpv4, Tsc22d2, Tsc22d4, Tspan4, Tspo, Tst, Twf1, Tyrobp, Ucma, Ucp2, Umps, Unc45b, Unc93b1, Usf1, Vamp8, Vav1, Vbp1, Vcl, Vim,
Vip, Vkorc1, Vps4b, Vsir, Vwa7, Wasf2, WASHC2C, Wfs1, Wipf1, Wnt9b, Wsb1, Wtap, Xkr8, Xpo1, Yap1, Yes1, Zbtb1, Zbtb20, Zc3hav1, Zfp182, Zfp217, Zfp503, Zfp536, Zfyve16, Zmynd15,
Znrf2, Zswim6

Down-regulated or lower (1504):
2900026A02Rik, Aatk, Abca7, Abcc8, Abce1, Abcf2, Abcg1, Abhd12, Abhd8, Abi1, Abracl, Acap3, Ackr1, Aco2, Acsl4, Acsl5, Actn4, Actr10, Actr1a, Actr1b, Actr2, Actr3b, Adam23, Adamts4, Adap1,
Adar, Adat2, Adcy2, Adcy8, Adgrb3, Adhfe1, Adra1d, Adra2c, Adrb1, Adss2, Agap3, Agk, Agpat3, Ahcyl1, Ahsa1, Ajm1, Ak6, Akap1, Akap7, Akt3, Aktip, Alg2, Amer1, Anapc2, Ank,
Ank3, Ankfn1, Ankrd34a, Ankrd34c, Ankrd63, Anks1b, Ano3, Anxa10, Anxa6, Ap1ar, Ap2m1, Ap3b1, Ap3m2, Ap3s2, Apbb1, Apbb2, Apc, Api5, Apln, Aplp2, Apoa2, App, Aqp11, Arap2, Arel1,
Arf1, Arf3, Arfgef1, Arhgap15, Arhgap20, Arhgap32, Arhgap35, Arhgap44, Arhgef25, Arhgef4, Arhgef9, Arih1, Arl6ip5, Armcx1, Armcx3, Arpp21, Asap1, Asap2, Asb1, Asns, Asphd2, Astn2, Asxl1, Atat1, Atcay,
Atf4, Atf5, Atf6b, Atg13, Atg9a, Atmin, Atn1, Atp1a1, Atp1b1, Atp2a2, Atp2b1, Atp2b2, Atp5f1a, Atp5f1b, Atp6v0a1, Atp6v0e2, Atp6v1c1, Atp6v1g2, Atp6v1h, Atrnl1, Atxn7l3, Atxn7l3b, B3gat1, B3gat3, B4galt2,
B4gat1, Baalc, Bag6, Bank1, Basp1, Bcas3, Bcl11a, Bcl2, Bcl2l2, Bcl7a, Bean1, Begain, Bex2, Bex4, Bhlhe40, Blacat1, Bmal1, Bnip3, Bod1, Bok, Borcs5, Bpnt1, Braf, Bri3bp, Brinp1,
Brinp3, Brpf3, Brsk2, Btbd10, Btbd2, Btbd3, Btbd8, Btf3l4, Btg2, Btrc, Bzw1, C1qtnf4, Ca10, Cab39, Cab39l, Cabyr, Hpca, Cacna1i, Cacna2d3, Cacnb1, Cacnb2, Cacnb3, Cacnb4, Cacng3, Cacul1,
Cadm2, Cadm3, Cadps, Cadps2, Calb1, Calm1, Calm2, Calm3, Camk2a, Camk2b, Camk2g, Camk2n1, Camk4, Camkk2, Camkv, Camsap1, Camsap2, Camta2, Cap2, Capn1, Caprin1, Carm1, Carmil2, Cask, Castor2,
Casz1, Cbarp, Cbln2, Cbln4, Cbx1, Cbx6, Ccdc149, Ccdc177, Ccdc85a, Ccdc92, Ccdc92b, Ccdc97, Cckbr, Ccn1, Ccn2, Ccng1, Cct6a, Cd34, Cdc40, Cdc42bpa, Cdc42ep3, Cdc50a, Cdc5l, Cdh10, Cdh20,
Cdh6, Cdh8, Cdipt, Cdk10, Cdk16, Cdk19, Cdk2ap1, Cdk5r2, Cdkn1c, Cdkn2aip, Cds1, Cds2, Cenpb, Cep170b, Cfap90, Cfap97, Chn1, Chp1, Chrm1, Chrm3, Chrna4, Chst1, Chst10, Chsy3, Chtop,
CKMT1B, Clcn6, Clstn1, Clstn3, Cluh, Clvs1, Clvs2, Cmtm4, Cnih3, Cnot7, Cnrip1, Cntn1, Cntnap1, Copa, Copb2, Copg1, Copg2, Cops2, Cops5, Cops7a, Coq9, Coro1a, Cplx1, Cplx2, Cpped1,
Cpsf2, Cracdl, Creld1, Crhr1, Crispld1, Crk, Crmp1, Crtc1, Cry2, Crybb1, Csgalnact1, Csnk1a1, Csnk1e, Csnk1g2, Csnk1g3, Ctbp1, Ctdsp2, Ctnna2, Cttn, Ctxn1, Ctxnd1, Cul1, Cul2, Cul3, Cux1,
Cx3cl1, Cxcl12, Cyb5b, Cyfip2, Cyp39a1, Cyrib, D130043K22Rik, Dact2, Dapk1, Dbn1, Dcaf5, Dcaf6, Dcaf8, Dcbld1, Dclk1, Dcph1, Dctn1, Dctn2, Dctn5, Dcun1d4, Ddit4l, Ddx24, Ddx42, Ddx54, Dennd11,
Desi1, Dgkz, Dhdds, Dhrs7, Diaph1, Diras2, Dixdc1, Dlat, Dlc1, Dlg1, Dlg3, Dlg4, Dlgap1, Dlgap3, Dlgap4, Dlst, Dmtn, Dnaja2, Dnajb1, Dnajb12, Dnajb6, Dnajc10, Dnajc21, Dnajc27, Dnajc5,
Dnal1, Dnm1, Dnm3, Dnmt1, Dock3, Dohh, Dpp8, Drp2, Drosha, Dscam, Dusp1, Dusp14, Dusp22, Dusp3, Dusp6, Dusp7, Dync2i2, Dynll2, Dynlt3, E2f1, Ebf2, Ecd, Eef1a2, Eef1akmt2, Egr1,
Egr2, Egr3, Egr4, Eif1ax, Eif1b, Eif2ak1, Eif4b, Eif4e, Eif4g1, Eif4g2, Eif4g3, Eif4h, Eif5b, Elavl3, Ell2, Elmo1, Elmod1, Eloc, Elp3, Emc10, Emc7, Endov, Enpp2, Enpp4, Enpp5,
Entrep2, Entrep3, Hlf, Epb41l1, Epb41l3, Epb41l4b, Epc2, Epha4, Ephb3, Ephb6, Ephx4, Epm2aip1, Epn1, Epop, Eps15, Erc2, Ercc4, Ets2, Etv4, Etv5, Exoc1, Exoc4, Exoc6b, Exog, Exosc9,
Exph5, Ext2, Extl1, Extl2, Extl3, Ezh1, Faah, Faim2, Fam131a, Fam131b, Fam133b, Fam168a, Fam168b, Fam171a2, Fam171b, Fam20b, Fam217b, Fam222b, Fam3c, Fam78b, Fam81a, Fam8a1, Fbxl16, Fbxo11, Fbxo31,
Fbxo33, Fbxo34, Fbxo42, Fbxo45, Fbxo9, Fbxw11, Fbxw2, Fbxw5, Fbxw7, Fcho1, Fev, Fgf10, Fgf12, Fgf13, Fgf14, Fgf17, Fgf22, fh, Fhod3, Fibcd1, Fitm2, Fkbp1a, Fkrp, Flot1, Flot2,
Flrt2, Flywch1, Fmnl1, Fos, Foxg1, Foxk2, Foxo3, Foxp1, Fpgt, Frrs1l, Frs2, Frzb, Fscn1, Fsd1, Fst, Fto, Fxr2, Fxyd7, Rufy3, Fyttd1, Fzr1, G3bp2, Gabarapl1, Gabbr1, Gabra1,
Gabra2, Gabra3, Gabra5, Gabrb3, Gabrd, Gabrg2, Gal3st3, Galnt9, Gapt, Gars1, Gatad2b, Gbf1, Gdi2, Gfm1, Gfod1, Gga1, Ggct, Ghitm, Gipc1, Git1, Glra2, Glrb, Glrx, Gna11, Gnai1,
Gnaq, Gnas, Gnb1, Gnb5, Gnl1, Golga2, Golga7b, Gosr2, Got2, Gp9, Gpatch4, Gpd1l, Gphn, Gpm6a, Gpr135, Gpr137, Gpr150, Gpr158, Gpr26, Gps1, Gria3, Grid1, Grid2ip, Grin1, Grina,
Grk2, Grm2, Grm3, Grsf1, Gsk3a, Gsk3b, Gskip, Gtpbp4, Gucy1a1, Gucy1b1, Hapln4, Hcn1, Hdac2, Hdac9, Heca, Hecw1, Hgsnat, Hic2, Hipk4, Hira, Hivep1, Hmga1, Hnrnpa3, Hnrnpd, Hnrnph2,
Hnrnpm, Hnrnpul2, Homer1, Homer2, Hp1bp3, Hs3st2, Hs6st2, Hsf4, Hspa12a, Hspa4, Hspa4l, Hspd1, Htatsf1, Htr1a, Htr7, Iars2, Icmt, Ier2, Il36rn, Ilf3, Ilrun, Impdh1, Ina, Incenp, Ing1,
Ing2, Inhbb, Inpp4a, Ip6k1, Ipcef1, Ipo7, Ipo9, Iqsec1, Iqsec2, Isca1, Itfg1, Itga3, Itgav, Itpka, Jakmip1, Jakmip2, Jcad, Jdp2, Josd1, Jph3, Jph4, Junb, Kalrn, Kbtbd11, Kbtbd2,
Kcna2, Kcnab2, Kcnab3, Kcnb1, Kcnc3, Kcnc4, Kcnd2, Kcng2, Kcnh3, Kcnh5, Kcnip2, Kcnip4, Kcnj3, Kcnj9, Kcnk12, Kcnk2, Kcnk3, Kcnk4, Kcnq4, Kcnq5, Kcns1, Kcnt2, Kcnv1, Kctd1, Kctd13,
Khdrbs1, KIAA1217, Kif1a, Mpp1, Kif21a, Kif27, Kif3c, Kif5a, Kif5b, Kifap3, Kifbp, Kifc2, Kirrel2, Sco1, Kitl, Klc2, Klf16, Klf7, Klhdc2, Klhdc3, Klhl22, Klhl23, Klhl32, Klhl34, Kpna1,
Kpna3, Kras, Krt222, L1cam, L3mbtl2, L3mbtl4, Lamp5, Lancl1, Large1, Larp4b, Lasp1, Ldb2, Ldhb, Dld, Leo1, Leprotl1, Lgi1, Lgi2, Lhx2, Lingo1, Lingo2, Lmbrd1, Lmo4, Lmtk2, LOC728743,
Lratd1, Lrfn1, Lrfn5, Lrp3, Lrrc20, Lrrc32, Lrrc4, Lrrc49, Lrrc4c, Lrrc55, Lrrc59, Lrrc8b, Lrrk2, Lrrn1, Lrrn3, Lrrtm1, Lrrtm3, Lrrtm4, Lsamp, Lurap1, Luzp1, Lynx1, Lzts1, Lzts3, Maco1,
Macrod2, Bap1, Magi2, Magi3, Mal2, Mansc1, Map1a, Map1s, Map2k4, Map3k10, Map3k21, Map6d1, Map7d2, Map9, Mapk10, Mapk11, Mapk14, Mapk8, Mapk8ip2, Mapk9, Mapre2, Mapre3, Mapt, Marchf5, Marchf9,
Mark2, Mast1, Mast2, Mast3, Mat2b, Matcap1, Matn2, Matr3, Mb21d2, Mbd5, Mbnl2, Lpcat4, Mcrip1, Mcts1, Mcu, Mdfic2, Mdga2, Mdh1, Med14, Med9, Mef2c, Megf9, Mettl18, Mex3b, Mff,
Mfn2, Mfsd6, Mgat4b, Mgll, Mgst3, Mia3, Mical2, Micu3, Mims1, Minpp1, Mlip, Mllt1, Mllt6, Mmd, Mn1, Mnat1, Mnt, Mob4, Morf4l2, Pfn2, Mpi, Mpp2, Mpped1, Mrm2, Mrpl19,
Mrpl44, Mrpl50, Mrps33, Msrb3, Mta1, Mtch1, Mtmr6, Mtmr7, Mtpn, Mtus2, Mxra7, Mybpc1, Mycn, Myh10, Myo1b, Myo5a, Myod1, Myorg, Mypop, Nabp2, Nacc1, Nalcn, Nalf1, Nap1l1, Nap1l2,
Nap1l3, Napa, Napg, Nars1, Nat8l, Nbr1, Ncald, Nceh1, Nckap1, Nckipsd, Ndel1, Ndfip1, Ndrg3, Ndrg4, Ndufs1, Ndufs2, Ndufs4, Ndufv1, Nectin1, Nefl, Nefm, Negr1, Nell2, Nemf, Neu2,
Neurl4, Neurod6, Nfe2l1, Nfic, Nfix, Nfyb, Ngef, Nhsl3, Nicn1, Nkiras1, Nkrf, Nlgn2, Nlk, Nmnat2, Nmt2, Noc2l, Arc, Nol6, Nolc1, Nova1, Npas2, Npas4, Npdc1, Npepps, Npnt,
Nptn, Npy1r, Npy5r, Nr1d1, Nr2c2, Nr2f1, Nr3c1, Nr4a1, Nrg1, Nrg3, Nrgn, Nrxn1, Nsf, Nsg1, Nsrp1, Nt5c3, Ntm, Ntn5, Nucleolin, Nudcd1, Nudcd3, Nudt14, Nudt3, Nudt4, Nyap1,
Ociad1, Ola1, Omg, Opa3, Opcml, Opn3, Osbpl1a, Osbpl3, Oscp1, Ostn, Otub1, Otud1, Otud7a, Oxr1, Pacsin1, Pafah1b1, Paip1, Pak5, Pank2, Panx2, Paqr4, Paqr9, Parp6, Pars2, Parva,
pc, Pcdh10, Pcdh20, Pcdh9, Pcdha9, Pcdhac2, Pcdhgb1, Pcmt1, Pcsk1, Pcsk2, Pde4b, Pde8b, Pdp1, Pdzrn3, Pex14, Pex19, Pex5l, Pgam1, Pgap4, Pgr, Phactr1, Phactr3, Phaf1, Phf10, Phf20,
Phf24, Phospho1, Phyhip, Pi4k2a, Pianp, Pias1, Pigk, Pigz, Pip4k2b, Pip4k2c, Pip5k1b, Pip5k1c, Pitpna, Pitpnm1, Pitpnm2, Pja1, Pja2, Pkm, Pak1, Pknox2, Plaat1, Plcb1, Plcb4, Plcd3, Plcg1,
Plch2, Plcl2, Pld3, Plk5, Plpp6, Plppr5, Pnkd, Pnma2, Pnma8c, Poc1a, Pogk, Polr1a, Polr2j, Polr2k, Pomk, Pou3f1, Pou6f1, Ppfia2, Ppfia3, Ppil4, Ppm1a, Ppm1b, Ppm1g, Ppm1l, Ppme1,
Ppp1r16a, Ppp1r16b, Ppp1r21, Ppp1r3e, Ppp1r7, Ppp1r9a, Ppp2ca, Ppp2cb, Ppp2r1a, Ppp2r2a, Ppp2r2b, Ppp2r5c, Ppp3ca, Ppp3cb, Ppp3r1, Ppp5c, Prdm8, Prelid3b, Prepl, Prickle1, Prkacb, Prkar1b, Prkca, Prkcb, Prkce,
Prkcz, Prmt8, Prr36, Prrc2a, Prrg3, Prrt1, Prrt2, Prrt3, Prxl2b, Psd, Psen2, Psma2, Psmc1, Psmd13, Psmd4, Psmd7, Psme3, Ptk2b, Ptn, Ptpn11, Ptpn3, Ptprr, Ptpru, Purb, Pygm,
Qrich1, Qtman, R3hdm1, R3hdm2, R3hdm4, Rab11b, Rab11fip4, Rab14, Rab15, Rab18, Rab35, Rab3a, Rab3ip, Rab5a, Rab5b, Rab6a, Rab6b, Rab7, Rabif, Rabl6, Rac1, Rac3, Rad23a, Rad23b, Raly,
Ralyl, Ranbp3, Rap1gds1, Rapgef1, Rapgef4, Rapgefl1, Rasgef1b, Rasgrf1, Rassf3, Rbbp4, Rbbp7, Rbfox1, Rbfox3, Rbm3, Rbm42, Rbsn, Rcan2, Rcc2, Reep2, Reep5, Reep6, Rell2, Retreg3, Rexo1, Rflnb,
Rgs4, Rgs6, Rgs7, Rgs7bp, Rhobtb2, Rhof, Rhot1, Rims1, Rims2, Rims3, Rnd1, Rnf10, Rnf114, Rnf130, Rnf14, Rnf157, Rnf19b, Rnf208, Rnf220, Rnf24, Rnf26, Snurf, Rnf41, Rnf44, Rnf6,
Rnmt, Rock2, Rorb, Rpap1, Rph3a, Rprd2, Rprml, Rpsa, Rptor, Rpusd1, Rsl24d1, Rspo1, Rtca, Rtf1, Rtl4, Rtn1, Rtn3, Rtn4, Rtn4r, Rusc1, Rusc2, Rxrb, Cabp1, Samd4b, Sap30l,
Sars1, Satb1, Satb2, Saxo1, Scaf1, Scamp1, Scamp5, Scly, Scmh1, Scn1a, Scn1b, Scn2a, Scn2b, Scn8a, Scrn1, Scrt1, Scube1, Sdf4, Sdha, Sec22c, Selenot, Sema4f, Sema5a, Sema5b, Sema6b,
Sema7a, Senp2, Septin11, Septin3, Septin5, Septin6, Septin7, Septin8, Septin9, Serbp1, Serinc1, Set, Setbp1, Sez6l, Sez6l2, Sfr1, Sgip1, Sgsm3, Sgtb, Shank3, Shf, Sipa1l1, Six4, Skic2, Skp1,
Slc12a5, Slc17a6, Slc1a1, Slc1a6, Slc24a3, Slc25a11, Slc25a12, Gda, Slc25a23, Slc25a3, Slc25a4, Slc25a46, Slc26a8, Slc27a4, Slc27a6, Slc30a3, Slc30a4, Slc35e1, Slc36a4, Slc39a10, Slc39a3, Slc39a9, Slc43a2, Slc5a11, Slc8a3,
Slc9a5, Slitrk1, Slitrk4, Slitrk5, Slmap, Smarca2, Smarca4, Smarcc2, Smarcd1, Smg7, Smim10l1, Smim10l2a, Smim43, Smim7, Sms, Snap25, Snap47, Snapc1, Snph, Snrpc, Snrpd1, Snrpd3, Snrpn, Snx19, Sobp,
Socs5, Sod2, Sort1, Sowaha, Sowahb, Specc1, Spg7, Spire1, Spns1, Spock1, Spock2, Spred3, Spry2, Spryd3, Sptssb, Src, Add1, Srpk2, Ssb, Sstr2, Ssu72, Ssx2ip, St3gal2, St3gal5, Stau2,
Stc1, Stim2, Stip1, Stk39, Strip1, Strn4, Stt3b, Stx1a, Stx1b, Stxbp1, Sucla2, Sugt1, Sult4a1, Supt5, Svip, Sybu, Sympk, Syn1, Syndig1, Synj2, Synpo, Syp, Syt1, Syt12, Syt16,
Sytl2, Taco1, Tafa1, Tanc2, Tbc1d30, Tbc1d9, Tbc1d9b, Tbl1xr1, Tbr1, Tceal7, Tceal8, Tcf25, Tesk1, Tex14, Tfrc, Them6, Thnsl1, Thoc5, Thy1, Tlcd4, Tle6, Tlk1, Tmed8, Tmed9, Tmem121b,
Tmem145, Tmem14a, Tmem151a, Tmem167b, Tmem18, Tmem184c, Tmem192, Tmem196, Tmem200b, Tmem240, Tmem250, Tmem44, Tmem63b, Tmem68, Tmem74b, Tmem8b, Tmub2, Tmx4, Tnk2, Tnrc18, Tob1, Tollip, Tomm20, Tomm34, Tomm40,
Tomm70a, Tpd52l1, Tppp, Tprg1l, Trappc12, Trappc2, Trappc6b, Trib2, Trim37, Trim44, Trim62, Trp53bp1, Trpc4ap, Tspyl1, Tspyl4, Tspyl5, Ttbk2, Ttc17, Ttc19, Ttc3, Ttc7b, Ttl, Ttll7, Ttpal, Tuba1b,
Tubb4a, Tubgcp2, Tusc3, Tvp23a, Txnl4b, Uba3, Ubald1, Ube2d3, Ube2f, Ube2k, Ube2n, Ube2o, Ube2ql1, Ube2v1, Ube3b, Ubl3, Ubl4a, Ubl7, Ubox5, Ubqln1, Ubqln2, Ubqln4, Ucn, Ufm1, Ugt8a,
Umad1, Unc13a, Uqcc1, Uqcrc1, Urgcp, Uri1, Usp10, Usp2, Usp33, Usp5, Usp7, Utp3, Uxs1, Vamp1, Vamp2, Vapa, Vapb, Vasn, Vdac1, Vegfa, Vipas39, Vkorc1l1, Vopp1, Vps13a, Vps33a,
Vps41, Vps50, Vps53, Vsig2, Vsnl1, Vstm2a, Vti1a, Vti1b, Vxn, Wac, Wars1, Wasf1, Wasl, Wdr17, Wdr18, Wdr33, Wdr35, Wdr47, Wdr53, Wdr70, Wdr73, Wdr77, Wdr82, Wipf2, Wnk2,
Wnt9a, Wsb2, Wwc1, Xk, Xylt2, Yaf2, Yars1, Yme1l1, Ythdc2, Ythdf1, Ywhab, Ywhaz, Zbtb14, Zbtb18, Zbtb22, Zbtb33, Zbtb34, Zbtb47, Zbtb7a, Zbtb7c, Zbtb8a, Zc2hc1a, Zc3h15, Zc3h7b, Zcchc18,
Zdhhc14, Zdhhc2, Zdhhc3, Zdhhc8, Zer1, Zfand2a, Zfp106, Zfp239, Zfp385b, Zfp518b, Zfp523, Zfp575, Zfp668, Zfp697, Zfp91, Zfpm1, Zfr, Zfta, Zfyve9, Zmat3, Zmat4, Zmiz2, Zmynd11, Zmynd8, ZNF236,
ZNF777, ZNF853, Znrf1, Zswim5
